Gene set: Crispr-Gemm Mutagenic Kmt2D Modulator GSE151225 1
Species: Mus musculus
Database: Enrichr library RNAseq Automatic GEO Signatures Mouse
Study: GSE151225
Set type: genes differentially expressed between conditions of a GEO RNA-seq study

Up-regulated or higher (250):
Ctxn1, Fndc3b, Ldhb, Lratd1, Kctd1, Tnfaip6, Actg1, Hmcn1, Ca3, Foxo3, Fzd1, Egln3, Nrp1, Lgr4, Ass1, Kdr, Unc13b, C4b, Cald1, Acsl4, Spon1, Tbx18, Prelp, Pros1, Plk2,
Islr2, Nrg1, Dkk2, Tgfb2, Zfp36l1, Slc12a2, Mmp14, Fst, Dnajc21, Tsc22d1, Hs3st1, Far1, Sacs, Csrp2, Ltbp4, Col12a1, Slc38a1, Cables1, Itgb8, Actb, Tpm1, Fbn1, Wnt4, Marcks, Fat1,
Filip1l, Ppp3ca, Mmp2, Pik3r1, Jmjd1c, P3h2, Lox, Prlr, Flna, Ogt, Sv2c, Lrrc32, Mdn1, Plxna2, Pde3a, Etl4, Bmp3, Fndc1, Adam12, Islr, Phldb2, Phf20l1, Pde8b, Gas6, Cxcl15,
H1f2, Fosl2, Ogn, Tent5a, Stat3, Maf, Znhit6, Plod2, Col6a3, Rab27b, Arl4c, Cxcl5, Slco1a4, Medag, Sdc2, Zbtb20, Cyp1b1, Timp3, Gm4294, Igfbp5, Smim3, Tubb2b, Nav3, Serpinb1a, Sytl2,
Gas1, Pmepa1, Pls3, Bzw1, Cebpb, Ahr, Ccdc80, Map1b, Ntng1, Cnn3, Inhba, Nkd2, Atp2b1, Pgm5, Med13l, Dkk1, Dbn1, Gsk3b, Peg10, Htra1, Epas1, Sh3bp4, Inppl1, Col1a1, Dlc1,
Lpp, Foxp1, Col5a2, Kcnmb4, Glis3, Fn1, Dcn, Ptgfr, Pappa, Pdzd4, Grem2, Sgk1, Tnc, Adamts9, Cat, Fmod, Uchl1, Lama4, Svil, St3gal1, Palld, Ncs1, Nr2f1, Snx18, Pdlim5,
Lrch2, Mafb, Col11a1, Tmsb4x, Pdgfc, Dclk1, Igf2, Robo2, Lrrc15, Sfrp2, Uba6, Bzw2, Gask1b, Asic1, Tnn, Ca2, Nfib, Pde4b, Flrt3, Adgrf5, Slc6a2, Enpp2, Prdx2, Armcx4, Bbx,
Ccn2, Npnt, Pitx1, Tspan7, Nrip1, Fbln2, Kif26b, Nfkbiz, Piezo2, Slc7a2, Serpinb6b, Col24a1, Thbs1, Ddit4l, Adam10, Tmem108, Neto2, Fzd6, Syt11, Bmp2, Slc1a3, Nfil3, Necab2, Myo10, Agfg1,
Parm1, Whrn, Nav1, Cxcl1, Fubp1, Lrrc58, Arhgap42, Nrep, Il1rl1, Rims2, Tnfsf15, Nudt4, Enc1, Gm42927, Sox4, Aars1, Kctd12, Col3a1, Serpinb9, Arhgap20, Trps1, Resf1, Zfp703, Nolc1, Adgrl2,
Pbx1, Fgfr2, Acta2, Fmo1, Tbx15, Foxa1, Tsc22d2, Nol8, Zeb2, D430019H16Rik, Serpine1, Bmi1, Cd44, Snai2, Gnaq, Plagl1, Ildr2, Serpinb9b, Sh3pxd2b, Gap43, Pde1a, Fstl1, H2bc4, Sesn3, Atp2b4

Down-regulated or lower (250):
Cpe, Entpd3, Shisal1, Gjb5, Ifitm1, Myo1e, Pla2g5, Sp5, Sema5a, Tgfa, Mgp, Cryab, Dmpk, Calm1, Ccnd1, Mocos, S100a4, Amotl1, Igfbp4, Fxyd6, Ephx1, Prox1, Tpcn1, Acsl1, Tinagl1,
Cd109, Slc30a2, Tbc1d16, Lamb3, Atp1a2, Myh14, Adgra2, Slc25a23, Zcchc24, Smpd3, Crip2, Synj2, C1qtnf1, Scd1, Loxl4, Hpse, Rdh9, Eml1, Foxa2, Hr, Chrnd, Usp18, Gsn, Lpin1, Dab2ip,
Rai14, Mxra8, D630039A03Rik, Sirpa, Pcolce, Tenm4, Sord, Tcf7, Nrcam, Hmga1, Papss2, Thy1, Tuba8, St14, Flnc, Lgals3, Dlx3, Tns1, Clu, Jup, Plekha6, Notch1, Tgm2, Itpr3, Cpt1a,
Dnm1, Cnksr1, Itga6, Rps6ka2, Scara3, Rbpj, Cacna1i, Gstm7, Txnip, Lmo2, Cdkn1a, Ldlrap1, Inhbb, Rgs5, Nhsl3, Gstm1, C1qtnf12, Pdgfra, Prdx1, Cgnl1, Htra3, Wnt6, Ptgs1, Bex1, Psca,
Loxl2, Tspan9, Akp3, Grb7, Krt23, Timp2, Sptb, Tbx2, Dusp6, Fth1, Esyt3, Ephb6, Crabp1, Bmp7, Cavin1, Apcdd1, Tuba4a, Aplp2, Rasa3, Rbp1, Als2cl, Unc5b, Krt5, Adcy1, Krt18,
Sec14l1, Atp10a, Syne2, Itpr2, Glul, Col18a1, Colgalt2, Cxcl12, Septin8, Tle5, Bpifb5, Olfml2a, Aifm1, Sh3bgrl2, Limch1, Abca4, Msln, Mal, Cx3cl1, Dmp1, Gulo, Ecm1, Parp1, Kif21b, Stra6,
Tspan11, Cd244a, Tesc, Pcsk9, Ptgfrn, Coro2a, Por, Avil, Csf1, Kank2, Lbp, Rgl1, Prss56, Pycr1, Cplx2, Mgat3, Axl, Podxl, Aldh1a3, Tph2, Prex1, Hsd17b11, AIM1, Rnf152, Nptx1,
Bpifb4, H2-Q4, Clcn5, Tubb4a, Angptl4, Tbx4, Cd82, Arhgef26, Ppl, Hacd4, Fbln1, Hunk, Sema3f, Gas2l3, Ascl4, Tacc2, MARC2, Nherf1, Hid1, Col16a1, Hspb1, Zap70, Lama3, H2-K1, Ncf4,
Ahnak2, Tspan12, Stard10, Rab20, Smap2, H1f0, Optn, Inf2, B4galt5, Aebp1, Abcc2, Plxnb2, Prex2, Spp1, Ahnak, Adgre5, Mfsd12, Ccdc85b, St6galnac2, Mknk2, Lama5, Selenbp1, Mmp15, Scn5a, Pcbd1,
Fgfrl1, Taok3, Plat, Proser2, Fyco1, Ddr1, Sptbn2, Aldh2, Nes, Hes6, Tns2, Gsdmd, Tent5b, Anxa1, Cep85, Nkd1, Cygb, Rnf144b, Them6, Col22a1, Desi2, Aqp1, Melk, C130074G19Rik, Aldh1l1
